Organism: Homo sapiens
Source: Enrichr library LINCS L1000 Chem Pert
Set type: genes differentially expressed after treatment with a drug or compound
Resource: https://clue.io/

Up-regulated or higher (89):
- RASGRF1 (Ras protein specific guanine nucleotide releasing factor 1)
- HUS1 (HUS1 checkpoint clamp component)
- CREB3L1 (cAMP responsive element binding protein 3 like 1)
- TCP10L3 (t-complex 10 like 3 (pseudogene))
- P2RY2 (purinergic receptor P2Y2)
- CAPRIN1 (cell cycle associated protein 1)
- MPC2 (mitochondrial pyruvate carrier 2)
- MIA2 (MIA SH3 domain ER export factor 2)
- ENSA (endosulfine alpha)
- CA12 (carbonic anhydrase 12)
- ETAA1 (ETAA1 activator of ATR kinase)
- NPAS2 (neuronal PAS domain protein 2)
- ZNF329 (zinc finger protein 329)
- PRCP (prolylcarboxypeptidase)
- KCNQ2 (potassium voltage-gated channel subfamily Q member 2)
- EXOG (exo/endonuclease G)
- CD7 (CD7 molecule)
- COLGALT2 (collagen beta(1-O)galactosyltransferase 2)
- TAF7L (TATA-box binding protein associated factor 7 like)
- CACNG4 (calcium voltage-gated channel auxiliary subunit gamma 4)
- NOX1 (NADPH oxidase 1)
- TBC1D1 (TBC1 domain family member 1)
- KATNA1 (katanin catalytic subunit A1)
- ATP6V0E1 (ATPase H+ transporting V0 subunit e1)
- KCNMA1 (potassium calcium-activated channel subfamily M alpha 1)
- IFT122 (intraflagellar transport 122)
- FBXO24 (F-box protein 24)
- FBXL12 (F-box and leucine rich repeat protein 12)
- APMAP (adipocyte plasma membrane associated protein)
- AK2 (adenylate kinase 2)
- MTMR1 (myotubularin related protein 1)
- PKLR (pyruvate kinase L/R)
- TIPARP (TCDD inducible poly(ADP-ribose) polymerase)
- ATXN2L (ataxin 2 like)
- RREB1 (ras responsive element binding protein 1)
- FPGS (folylpolyglutamate synthase)
- RGS5 (regulator of G protein signaling 5)
- EDA2R (ectodysplasin A2 receptor)
- BHMT2 (betaine--homocysteine S-methyltransferase 2)
- APOE (apolipoprotein E)
- KCNK10 (potassium two pore domain channel subfamily K member 10)
- ATG9A (autophagy related 9A)
- PIN1 (peptidylprolyl cis/trans isomerase, NIMA-interacting 1)
- ALOX5AP (arachidonate 5-lipoxygenase activating protein)
- ITCH (itchy E3 ubiquitin protein ligase)
- HLA-DRA (major histocompatibility complex, class II, DR alpha)
- REX1BD (required for excision 1-B domain containing)
- DSG2 (desmoglein 2)
- RPL18 (ribosomal protein L18)
- DCAF11 (DDB1 and CUL4 associated factor 11)
- NFKBIA (NFKB inhibitor alpha)
- KDM4B (lysine demethylase 4B)
- FGFR4 (fibroblast growth factor receptor 4)
- GRK6 (G protein-coupled receptor kinase 6)
- CEP68 (centrosomal protein 68)
- SLC35F2 (solute carrier family 35 member F2)
- ARL4C (ARF like GTPase 4C)
- NOTCH1 (notch receptor 1)
- GOLGA1 (golgin A1)
- C11orf71 (chromosome 11 open reading frame 71)
- MEST (mesoderm specific transcript)
- AHCYL2 (adenosylhomocysteinase like 2)
- CLU (clusterin)
- IL16 (interleukin 16)
- ADRA1A (adrenoceptor alpha 1A)
- STK10 (serine/threonine kinase 10)
- CMAS (cytidine monophosphate N-acetylneuraminic acid synthetase)
- ATP6V0A1 (ATPase H+ transporting V0 subunit a1)
- HMOX1 (heme oxygenase 1)
- DICER1 (dicer 1, ribonuclease III)
- TCP11L1 (t-complex 11 like 1)
- BTF3P11 (basic transcription factor 3 pseudogene 11)
- ICOS (inducible T cell costimulator)
- STUB1 (STIP1 homology and U-box containing protein 1)
- HMGXB4 (HMG-box containing 4)
- NAXD (NAD(P)HX dehydratase)
- BBIP1 (BBSome interacting protein 1)
- FAM182B (family with sequence similarity 182 member B)
- ALPK1 (alpha kinase 1)
- EAPP (E2F associated phosphoprotein)
- CRISP1 (cysteine rich secretory protein 1)
- RPA1 (replication protein A1)
- ETF1 (eukaryotic translation termination factor 1)
- WASHC3 (WASH complex subunit 3)
- COPZ2 (coat protein complex I subunit zeta 2)
- ACBD3 (acyl-CoA binding domain containing 3)
- ABI2 (abl interactor 2)
- NOL3 (nucleolar protein 3)
- PDE3B (phosphodiesterase 3B)

Down-regulated or lower (30):
- AKR1C1 (aldo-keto reductase family 1 member C1)
- APOC4 (apolipoprotein C4)
- APOD (apolipoprotein D)
- ARHGAP25 (Rho GTPase activating protein 25)
- ARMC9 (armadillo repeat containing 9)
- ASGR1 (asialoglycoprotein receptor 1)
- BET1 (Bet1 golgi vesicular membrane trafficking protein)
- BRD4 (bromodomain containing 4)
- CAMSAP2 (calmodulin regulated spectrin associated protein family member 2)
- CASP10 (caspase 10)
- CDV3 (CDV3 homolog)
- EIF4G1 (eukaryotic translation initiation factor 4 gamma 1)
- FBXO11 (F-box protein 11)
- FMO2 (flavin containing dimethylaniline monoxygenase 2)
- FOXD2 (forkhead box D2)
- GABRA4 (gamma-aminobutyric acid type A receptor subunit alpha4)
- GM2A (ganglioside GM2 activator)
- GMIP (GEM interacting protein)
- HEATR1 (HEAT repeat containing 1)
- IPPK (inositol-pentakisphosphate 2-kinase)
- JMJD6 (jumonji domain containing 6, arginine demethylase and lysine hydroxylase)
- MMP2 (matrix metallopeptidase 2)
- NPC1 (NPC intracellular cholesterol transporter 1)
- PCM1 (pericentriolar material 1)
- PRR5 (proline rich 5)
- RECK (reversion inducing cysteine rich protein with kazal motifs)
- RFX5 (regulatory factor X5)
- SH3BP5 (SH3 domain binding protein 5)
- SNHG20 (small nucleolar RNA host gene 20)
- VPS72 (vacuolar protein sorting 72 homolog)

Gene list: CPC013 A549 24H-BRD-K48950795-10.0
